Gene list: Cdk8 Overexpression Effect Heart GSE89736 1
Species: Mus musculus
Database: Enrichr library RNAseq Automatic GEO Signatures Mouse
Study: GSE89736
Set type: genes differentially expressed between conditions of a GEO RNA-seq study

Up-regulated or higher (250):
1110002E22Rik, Aars1, Abat, Abhd3, Abracl, Acta1, Actn1, Adcy7, Aldh1b1, Aldh7a1, Ankrd1, Apc, Arhgap1, Armcx3, Asl, Atp6v1c1, Atp8a2, AW011738, AW551984, B3gnt5, B4galt5, Bambi, Bcl2, Bend4, Bend6,
Best3, Bex3, Bhlhb9, Btg3, Cacna1h, Carhsp1, Casp6, CCL21C, Ccnd2, Cdk8, Cdkl2, Cfap36, Chd3, Cited4, Ckap4, Ckb, Clic5, Clock, Cnn1, Col11a2, Col15a1, Col4a3, Col4a4, Col8a1, Col9a2,
Ctsa, Cxadr, Cyria, Dact3, Dcbld2, Ddhd1, Ddr1, Dpp3, Dpysl3, Dstn, Dzip3, Eda2r, Eef1a1, Eif2ak2, Elf4, Entrep1, Epb41l3, Epdr1, Erc2, Etv5, Evc2, Evi5, Exoc4, Faap20, Fam216a,
Fbn2, Fez2, Fmn1, Frem1, Fstl4, Fzd2, Galk2, Gask1b, GM10038, GM10172, Gm14849, Gm14914, Gm14917, Gm6863, Golm2, Gprasp1, Gprasp2, Gpx1, Gpx3, Gpx8, Grik3, Grina, Grk3, Gyg1, H2ac19,
H2bc4, H2bc6, H3c14, H3c15, Hdac6, Hif1a, Hmgn3, Hsp90aa1, Hspa1a, Hspa1b, Hspa4l, Hspb1, Hsph1, Htatip2, Iah1, Igf1r, Igsf9b, Inpp5j, Itm2c, Jpt1, Kif3a, Klhdc7a, Klhdc8a, Klre1, Limk2,
Lman1l, Loxl1, Maged1, Man2b2, Map1a, Mbd6, Mboat2, Me2, Med10, Meox1, Mfsd6, Mical1, Mmel1, Mob1b, Mr1, Mycbpap, Myh10, Myh7, Myl6, Myl9, Myo3b, Nav1, Ncam1, Neto2, Nln,
Ntn4, Oga, P4ha2, Pcbd1, Pdk3, Pfn1, Pgam1, Phlda3, Phldb2, Pik3r3, Pip4k2c, Plagl1, Plppr2, Ppfia4, Ppm1e, Pramel5, Prkag2, Prkag3, Prkar1a, Prkcd, Prkdc, Prmt2, Prps2, Prune2, Ptpn13,
Pwwp3b, Pygl, Rab31, Rab40b, Rad50, Rasl10b, Rcan1, Resf1, Rhd, Rhoc, Rhod, Rims2, Rorb, Rsu1, Rtn4, Scamp5, Scml4, Sdc2, Sdc4, Sdk1, Sergef, Serpinb9, Sipa1l1, Slc16a12, Slc19a2,
Slc24a2, Slc2a1, Slc38a1, Slc6a6, Slc9a7, Snap91, Snx4, Sorbs2, Sort1, Spsb4, Spta1, Sptbn5, Src, Stbd1, Steap2, Stk38, Strbp, Strn, Stxbp1, Svep1, Syn2, Sypl2, Tax1bp3, Tbcel, Tbx20,
Tcaf1, Tgfb1i1, Tgfb3, Tlr4, Tmem184c, Tnni1, Tnnt1, Tpm2, Trim2, Tspan12, Tspan17, Tspan18, Tspan9, Tspyl4, Tspyl5, Tubb2a, Upp1, Wdr35, Wtip, Wwc2, Zbtb9, Zc2hc1a, Zdhhc2, Zfp346, Zfp641

Down-regulated or lower (250):
2310002L09Rik, 3425401B19Rik, Aarsd1, Abcb8, Abcc1, Ablim1, Acaa2, Acacb, Acadm, Acadvl, Acot13, Acsl1, Acyp2, Adamts7, Adamtsl4, Adss1, Agtpbp1, Akr7a5, Amd1, Anapc13, Angpt1, Ank, Ankrd63, Ankrd9, Anks1,
Aqp4, Arhgap20, Arrdc2, Art1, Art3, Asb14, Asb15, Asb2, Asb5, Atp1a2, Atp5f1e, Atp5me, Atp5mg, Ca14, Cacna2d1, Card19, Casq1, Ccdc91, Ccl21d, Cdnf, Cenpf, Chd6, Clec3b, Cmbl, Cmya5,
Coq10a, Coq10b, Cox5a, Cox6a2, Cox7a1, Cox7b, Cpt2, Csdc2, Cyp4b1, Decr1, Depp1, Dgat2, Gpt, Dsg2, Dtna, Dusp18, Dysf, Ech1, Eci1, Eif4a-ps4, Hlf, Etfb, Etfdh, Fam131a, Fam234a,
Fastk, Fblim1, Fbp2, Fbxl22, Fbxo31, Fgf16, Fitm1, Fitm2, Fmc1, Fsd1l, Fxyd1, Gm10175, Gm12338, Gm31663, Gm7332, Gpt2, Grcc10, Grm1, Gstm7, Guk1, H1f0, Hadha, Hdlbp, Hhatl, Hrc,
Hsdl2, Ide, Idh2, Ift81, Igsf1, Ipo13, Itgb6, Kcnd2, Kcnj3, Kcnk3, Kcnn1, Kiz, Lama5, Lamb3, Lgals4, Lgr6, Lifr, Limch1, Lpin1, Lpl, Lrat, Lrg1, Lrrc15, Macrod1, Magix,
Map1lc3a, Mcur1, Metrn, Mgst3, Micos10, Mid1ip1, Mlf1, Mpc2, Mpnd, Mrpl23-ps1, Mrpl42, Mrps28, Mrps35, Mt1, Myh14, Mylk4, Myom2, Myoz2, Ndufa13, Ndufa3, Ndufb2, Ndufb7, Ndufb8, Ndufc1, Ndufs4, Ndufs7,
Nipsnap2, Nnt, Npc1, Parm1, Pcnt, Pde1c, Pdlim4, Perp, Pfkm, Pgk1-rs7, Phkg1, Phpt1, Phyhd1, Pink1, Pkia, Plin3, Plin5, Plscr2, Plxnb1, Pnpla2, Ppip5k2, Prodh, Psme4, Ptp4a3, Ptpn3,
Pygb, Ralgapa2, Ramp1, Rangrf, Rbfox1, Retsat, Rgs2, Rhobtb1, RP23-220F20.2, Rpl3l, Rtn2, Samm50, Sbk1, Scara5, Schip1, Sdhb, Sdhc, Sec31b, Selenbp1, Sgca, Sh3rf2, Slc25a11, Slc25a20, Slc25a34, Slc25a4,
Slc27a1, Slc36a2, Slc38a3, Slc39a14, Slc44a2, Slc4a3, Slco5a1, Sorbs1, Sorcs2, Spag7, Spata6l, Spop, Stard13, Synj2, Syt7, Tacc2, Tcap, Tcea3, Tecr, Tecrl, Tesc, Tfdp2, Tfpi, Them6, Tmem164,
Tmem38a, Tmem82, Tmod4, Tmx1, Tnfaip8, Tnni3, Tppp, Trabd2b, Trim7, Trim72, Trip10, Ttc12, Ttll1, Tuba8, Txlnb, Ucp2, Ung, Uqcrb, Uqcrq, Vav2, Vwa8, Ybx2, Yipf7, Zfp1003
